Gene list: CPC004 HA1E 24H-indirubin-3?-monoxime-10.0
Species: Homo sapiens
Database: Enrichr library LINCS L1000 Chem Pert
Set type: genes differentially expressed after treatment with a drug or compound
Resource: https://clue.io/

Up-regulated or higher (34):
- ADCK2 (aarF domain containing kinase 2)
- ADH5 (alcohol dehydrogenase 5 (class III), chi polypeptide)
- AGER (advanced glycosylation end-product specific receptor)
- APC2 (APC regulator of Wnt signaling pathway 2)
- ASRGL1 (asparaginase and isoaspartyl peptidase 1)
- BTF3P11 (basic transcription factor 3 pseudogene 11)
- CACNA1I (calcium voltage-gated channel subunit alpha1 I)
- CCL4 (C-C motif chemokine ligand 4)
- CDHR1 (cadherin related family member 1)
- CEP97 (centrosomal protein 97)
- DLEC1 (DLEC1 cilia and flagella associated protein)
- DTNA (dystrobrevin alpha)
- ERLIN1 (ER lipid raft associated 1)
- HAVCR1 (hepatitis A virus cellular receptor 1)
- HNRNPA3 (heterogeneous nuclear ribonucleoprotein A3)
- IER3IP1 (immediate early response 3 interacting protein 1)
- IL16 (interleukin 16)
- KATNA1 (katanin catalytic subunit A1)
- KAZN (kazrin, periplakin interacting protein)
- KCNJ12 (potassium inwardly rectifying channel subfamily J member 12)
- NRL (neural retina leucine zipper)
- NRP1 (neuropilin 1)
- OLFML2B (olfactomedin like 2B)
- PNLIPRP1 (pancreatic lipase related protein 1)
- PPFIBP2 (PPFIB scaffold protein 2)
- PPWD1 (peptidylprolyl isomerase domain and WD repeat containing 1)
- PROM1 (prominin 1)
- PRPF18 (pre-mRNA processing factor 18)
- RAB27A (RAB27A, member RAS oncogene family)
- SNCA (synuclein alpha)
- TGFB2 (transforming growth factor beta 2)
- ZNF783 (zinc finger protein 783)
- ZNHIT2 (zinc finger HIT-type containing 2)
- ZNHIT6 (zinc finger HIT-type containing 6)

Down-regulated or lower (48):
- NPAS1 (neuronal PAS domain protein 1)
- DMWD (DM1 locus, WD repeat containing)
- PTPRF (protein tyrosine phosphatase receptor type F)
- CGREF1 (cell growth regulator with EF-hand domain 1)
- RHOV (ras homolog family member V)
- SLC14A2 (solute carrier family 14 member 2)
- ARIH1 (ariadne RBR E3 ubiquitin protein ligase 1)
- HEMK1 (HemK methyltransferase 1, mitochondrial release factors N(5)-glutamine)
- NRG1 (neuregulin 1)
- COPS7B (COP9 signalosome subunit 7B)
- KYAT3 (kynurenine aminotransferase 3)
- CCHCR1 (coiled-coil alpha-helical rod protein 1)
- DDX60 (DExD/H-box helicase 60)
- BTBD3 (BTB domain containing 3)
- PHKG2 (phosphorylase kinase catalytic subunit gamma 2)
- BMP10 (bone morphogenetic protein 10)
- CDO1 (cysteine dioxygenase type 1)
- CPS1-IT1 (CPS1 intronic transcript 1)
- APEH (acylaminoacyl-peptide hydrolase)
- PLEKHH3 (pleckstrin homology, MyTH4 and FERM domain containing H3)
- GRTP1 (growth hormone regulated TBC protein 1)
- AGL (amylo-alpha-1,6-glucosidase and 4-alpha-glucanotransferase)
- RNPS1 (RNA binding protein with serine rich domain 1)
- GPR22 (G protein-coupled receptor 22)
- CCR9 (C-C motif chemokine receptor 9)
- ASAP2 (ArfGAP with SH3 domain, ankyrin repeat and PH domain 2)
- PLS1 (plastin 1)
- PAX8 (paired box 8)
- PODNL1 (podocan like 1)
- CCNA2 (cyclin A2)
- C6orf62 (chromosome 6 open reading frame 62)
- DHRS12 (dehydrogenase/reductase 12)
- MARCKS (myristoylated alanine rich protein kinase C substrate)
- BCLAF1 (BCL2 associated transcription factor 1)
- LOC100134713
- GALNT3 (polypeptide N-acetylgalactosaminyltransferase 3)
- KLHL26 (kelch like family member 26)
- ZNF821 (zinc finger protein 821)
- CLDN15 (claudin 15)
- SMNDC1 (survival motor neuron domain containing 1)
- APOOL (apolipoprotein O like)
- ATXN2L (ataxin 2 like)
- RABL6 (RAB, member RAS oncogene family like 6)
- PRRC2C (proline rich coiled-coil 2C)
- CYP51A1 (cytochrome P450 family 51 subfamily A member 1)
- ATG12 (autophagy related 12)
- IKBKB (inhibitor of nuclear factor kappa B kinase subunit beta)
- CDC14B (cell division cycle 14B)
